# Xbp1 KO mouse GSE52857 sample 2766

Organism: Mus musculus
Source: Enrichr library Gene Perturbations from GEO
Set type: genes differentially expressed after knockdown, knockout, mutation or overexpression of the named gene
Resource: http://www.ncbi.nlm.nih.gov/geo/

Up-regulated or higher (270):
1700001K19Rik, 1700049L16Rik, 1810062O18Rik, 4930470P17Rik, 6330407A03Rik, 9330175E14Rik, 9530009G21Rik, Acnat1, Acox2, Adck1, AI503316, Anks4b, Apoc3, Apod, Armcx1, Asgr1, Aspg, Atp6-ps, Atp6v0a4, Axl, AY702102, Azgp1, B230325K18Rik, Batf2, BC005685,
BC023105, BC053393, BC089491, Bcl2a1c, Ccl17, Cd300ld5, Cd63, Cd69, Cd86, Cdkn1a, Chrm4, Cish, Clec2g, Clk1, Cox6a2, Coxfa4l3, Cxcl10, Cxcl11, Cxcl9, Cxcr4, Cyp2b19, Cyp8b1, D130062J21Rik, Ddx3y, Dennd4a,
Dhh, Dkk3, Dkk4, Dleu2, Dmp1, Dnaja1, Dnajb1, Dnajb4, Dnmt3l, E330012B07Rik, Egr1, Egr2, Eid3, Erln, F10, F930017D23Rik, Fos, Gas5, Gbp2, Gbp5, Gbp6, Gbp7, Gdap10, Gjb4, Gla,
Gm10484, Gm10759, Gm12185, Gm12298, Gm13570, Gm1549, Gm16223, Gm20274, Gm266, Gm4532, Gm4553, Gm4841, Gm4956, Gm4983, Gm5589, Gm8479, Gml, Gpihbp1, Gpr119, Gpr84, H1f2, H1f3, H2-M10.3, H2-M10.5, H2bc14,
H2bc26, H2bc8, H60b, Hbb-bh2, Hbq1b, Hmgb3, Hmox1, Hsd3b3, Hsd3b5, Hspa1b, Hus1b, Ifi208, Ifi211, Ifna14, Ifna6, Igf2bp3, Igf2os, Iigp1b, Iigp1c, Il1rn, Il2ra, Insm1, Insyn2b, Itgad, Kcnh7,
Kcnn1, Klri2, Krtap5-1, Krtap5-3, Krtap5-4, Lce1a2, Lce6a, Lilrb4a, Lilrb4b, Lncpint, LOC100505155, Lpl, Lpp, Lrrc18, Magea10, Malat1, Mir103-2, Mir128-1, Mir128-2, Mir142, Mir150, Mir155, Mir15a, Mir15b, Mir17hg,
Mir18, Mir181a-2, Mir181b-1, Mir195a, Mir200c, Mir207, Mir216a, Mir27b, Mir28a, Mir29a, Mir301b, Mir30e, Mir340, Mir34a, Mir350, Mir449a, Mir455, Mir505, Mir674, Mir680-3, Mir7-1, Mirt1, Mmp25, Mog, Mrc1,
Nampt, Nat8f2, Nrp2, Nudt11, Or10ab4, Or10d3, Or14a256, Or1e22, Or2f1, Or5b123, Or5p61, Or6c8, Or9s14, Pate11, Pate5, Phxr1, Phxr4, Plcb4, Plet1, Pnet-ps, Pnma1, Polg2, Pou5f2, Ppnr, Ppp1r26,
Ppy, Pramel1, Prelid2, Prkch, Pspn, Rep15, Rgs1, Rhox7a, Rmrp, Rprl1, Rprl2, Rprl3, Rps13, Rsad2, Rxfp3, Scarna13, Semp2l2b, Serpina3f, Serpinf1, Slc11a1, Slc22a21, Sat2, Slc40a1, Slc7a11, Snhg7,
Snora16a, Snora20, Snora23, Snora28, Snora31, Snora33, Snora70, Snora73a, Snora73b, Snora75, Snord14d, Snord14e, Snord3b4, Snord47, Snord49b, Snord58b, Snord87, Socs3, Sostdc1, Spns2, Sprr2b, St6galnac1, Stxbp3-ps, STXBP3A, Tarm1,
Tbrg3, Tcl1b4, Tcstv2c, Tiaf2, Tmem278, Tnfrsf13b, Tnip3, Twist2, Uty, Vdr, Vmn1r191, Vsx1, Wfdc15a, Wnk1, Xrra1, Zdhhc25, Zfp268, Zfp93, Zfp986, Zp3

Down-regulated or lower (330):
1700009J07Rik, 3830403N18Rik, A630072M18Rik, Abca2, Abca9, Abcd3, Ackr1, Adamdec1, Adgrf5, Adk, Agmo, Ahsp, Akr1e1, Alg2, Amy2a4, Amy2a5, Arhgap29, Arhgap42, Art2b, Atp1b1, B3glct, Bcs1l, Bpgm, Bpnt2, Bst1,
Ca1, Cacna1e, Cpb1, Cbr3, Ccdc181, Ccdc43, Cd14, Cd302, Cd34, Cd37, Cd3g, Cd59a, Cd8a, Cd8b1, Cd96, Cdkl4, Cenpv, Cerkl, Chil5, Clec4a2, Clec4b2, Clec9a, Cmc2, Coch, Cpq,
Creb3l2, Creld2, Crtap, Ctla2a, Ctla2b, Ctrb1, Ctsw, Cxcl13, Cysltr2, Dapl1, Dbp, Dgat2, Dlg2, Dnajc18, Dnajc3, Dpp7, Eid2b, Enpp2, Enpp4, Enpp5, Epm2a, Eps8l1, Ets1, Eya1, F630111L10Rik,
Fastkd1, Fbxw24, Fbxw26, Fn1, Fpgt, G530011O06Rik, Galc, Gapt, Gclc, Gcsam, Gcsh, Gga2, Gimap3, Gimap4, Gimap6, Glrx3, Gm11545, Gm5464, Gpr141b, Gprc5a, Gtf2e1, Gvin-ps6, Gypa, Gzma, Gzmb,
H2-M10.6, H2-M5, Hacd4, Hba-a1, Hbb-b1, Hbb-bt, Hcfc2, Hectd2, Hepacam2, Hgsnat, Hic1, Hoxc4, Hsd11b1, Hyou1, Ift70a1, Igfbp7, Igh-VX24, Igha, Ighg3, Ighm, Ighv1-26, Ighv1-72, Ighv14-2, Ighv3-6, Igk-V1,
Igkc, Igkj1, Igkv1-117, Igkv10-96, Igkv4-55, Igkv4-59, Igkv4-68, Igkv4-70, Igkv4-80, Igkv4-91, Igkv6-15, Igkv8-19, Iglc3, Il22b, Il2rb, Il6, Il7r, Itga8, Itgb2, Itm2a, Jchain, Jkamp, Kbtbd8, Kcnj16, Kcnj2,
Kctd12b, Kctd7, Kdm5b, Khdc1a, Klra14-ps, Klra17, Klra2, Klra20, Klra3, Klra4, Klra5, Klra6, Klrb1a, Klrb1c, Klrc1, Klrg1, Large1, Lck, Lcn2, LOC435333, Lrrc63, Lysmd2, Mab21l3, Magee1, Maip1,
Mapda, Med18, Mettl1, Mgl2, Mid2, Mir376b, Mir411, Mir677, Mlec, Mllt11, Pfn2, Mrpl22, Mrps34, Myb, Myo6, Ncr1, Ndufa1, Ndufaf4, Nfxl1, Ngp, Nkg7, Nudcd2, Nxpe2, Or10d4, Or10d4b,
Or10p22, Or11g2, Or2d3, Or2l13, Or4a80, Or4a81, Or4c31, Or51v8, Or5al1, Or5m11b, Or8k27, Oxct1, P2ry13, P2ry14, P3h2, Paqr9, Pcp4, Pde2a, Pde8a, Pdia5, Pdia6, Pfkfb1, Pglyrp2, Pgm2l1, Pilrb2,
Plaat3, Plpp1, Pls3, Polr3g, Ppargc1a, Prkar2b, Prkcq, Prss3b, Ptger3, Ptgr3, Rab7b, Rad1, Raet1d, Rbbp9, Rcn3, Rdh12, Rdh14, Retreg3, Rfesd, Rinl, Rit1, Rpap3, Cd36, Scel, Scn2a,
Sel1l3, Selenos, Sell, Sema6d, Serpina1c, Serpinb1a, Serpinb7, Serpini1, Slc15a2, Slc1a5, Slc25a53, Slc33a1, Slc35e3, Slc41a2, Slc8a2, Slc9a2, Snord96a, Spart, Spn, Mucl2, Ssxb10, Stradb, Sult1a1, Surf1, Susd2,
Syt11, Tbc1d7, Tex2, Thbs1, Them6, Timp2, Tlr12, Tlr4, Tmeff1, Tmem129, Tmem238, Tmem267, Tmem60, Tmem74, Tnfrsf26, Tnfsf10, Tor4a, Tpcn1, Trem1, Trgv1, Trgv2, Trgv6, Try10, Tspyl3, Tuba3b,
Txndc11, Tyw2, Ugt2b35, V165-D-J-C mu, Vmn2r13, Xbp1, Xcr1, Xist, Xrcc5, Zdhhc2, Zeb2os, Zfp128, Zfp189, Zfp260, Zfp280b, Zfp322a, Zfp418, Zfp563, Zfp600, Zfp709, Zfp719, Zfp791, Zfp82, Zfp85, Zfp870,
Zfp931, Zfp947, Zg16, Zkscan7, Zswim1

Study: GSE52857
